# GSE143482 TGF-B1 Hs EsophagusFibroblasts

Organism: Homo sapiens
Source: Enrichr library Diabetes Perturbations GEO 2022
Set type: genes differentially expressed in disease samples or models against controls
Resource: https://appyters.maayanlab.cloud/#/Gene_Expression_T2D_Signatures

Up-regulated or higher (230):
ABCA6, ABCA7, ABCA8, ABCA9, ABCC9, ABCG2, ACSL5, ACSS1, ADAM33, ADAMTS15, ADAMTS5, ADAMTSL4, ADGRD1, ADH1A, ADH1B, ADHFE1, AGBL2, AK8, AKR1C1, AKR1C2, AKR1C3, ALDH1A3, ALDH3A1, ALDH3A2, AMOT,
ANGPTL4, ANKRD33B, AOX1, APBB1IP, APCDD1, AQP7, ASPA, ATOH8, ATP8B4, BCL2, BMP4, BMPER, C4B_2, CASP1, CCBE1, CCDC69, CCL11, CCL13, CCL2, CCL8, CD72, CDC25B, CDK18, CEMIP, CHL1,
CHRM2, CIT, CLDN11, CLDN23, CLMN, COL24A1, COLEC12, CSGALNACT1, CXCL12, CYP24A1, CYP26B1, DAPK1, DCLK1, DENND2A, DENND2D, DLL1, DNALI1, DOCK4, DTNA, DTX4, DYNC2H1, EBF3, EDA, ELOVL3, EYA1,
FABP4, FAM13C, FAM171B, FAM180A, FAXDC2, FGF10, FGFR4, FMO1, FMO2, GALNT15, GAS1, GCK, GPAT3, GPR78, GPRC5B, GRB14, GRIA1, GULP1, HDAC9, HERC6, HGF, HSD11B2, HSD17B2, HTRA3, IFIT1,
IFIT2, IFIT3, IGSF10, IL20RA, IL6R, ITGB8, KANK3, KCND2, KCNJ2, KCNS2, KIT, KITLG, KLF15, KLHL13, KLHL41, LCNL1, LDB2, LHCGR, LMO3, LRRK2, LRRN4CL, MAOA, MAPK10, MBP, MCTP1,
MESP2, MUSK, NABP1, NEURL1B, NFE2, NLGN1, NPR1, OLFML1, OMG, OSR2, OVCH1, P2RX2, P2RY14, PATL2, PCYOX1, PDE1A, PDE3B, PDE4B, PDE7B, PDE9A, PDGFD, PDGFRA, PDK4, PHLDA1, PKD1L2,
PLD1, PLPP3, PLXNC1, PPARGC1A, PPL, PPP1R1A, PPP1R1B, PRCD, PRKAR2B, PRR29, PRRT1, PRRT4, PSCA, PTGES, PTGFR, PTPRD, PTPRN2, RAB27B, RAB37, RAC2, RASSF5, RNF144A, S1PR3, SCARA5, SECTM1,
SELENBP1, SEMA6D, SGIP1, SHC2, SHISA3, SIX2, SLC24A3, SLC25A27, SLC27A3, SLC2A12, SLC40A1, SLC6A12, SLC7A8, SLC9A3, SLC9A9, SLITRK6, SMPDL3A, SMTNL2, SNAI2, SNAP25, SOCS1, SPATA6, SPRY1, SPTLC3, ST8SIA1,
STOX1, STOX2, TBC1D3C, TBC1D3D, TCF21, TDRD6, TFPI, TGFBR3, TMEM26, TMEM35A, TMEM37, TMEM86A, TMT1A, TNFRSF14, TNFRSF19, TNFRSF1B, TNFSF10, TNXB, TRERF1, TRIM74, VCAM1, VEGFD, VWA5A, VWF, WDR86,
WNT2B, YPEL4, ZBTB16, ZDHHC11B, ZFP36L2

Down-regulated or lower (238):
ACTA1, ACTA2, ACTBL2, ACTC1, ACTG2, ADAM19, ADAMTS16, ADAMTSL2, AKAP14, ALDH1B1, AMIGO2, AMTN, AMZ1, ANKRD1, ANKRD37, ANO1, ANOS1, ANXA8, AQP1, ARFGEF3, ARHGDIB, ARHGDIG, ARTN, ASCL2, ATP10A,
ATP2A3, ATRNL1, BHLHA15, BHLHE40, BHLHE41, CALB2, CALY, CAMKK1, CCDC81, CCNA1, CDH2, CDKN2B, CELSR1, CHAC1, CHRM5, CHRNA9, CHST8, CILP, CILP2, CLDN3, CLDN9, CLIC3, CMKLR1, CNIH2, CNN1,
COL10A1, COL8A2, COMP, CORO2A, CRLF1, CSF1R, CSRP2, CST6, CTPS1, CYP26A1, DDAH1, DES, DKK2, DOC2B, DSP, DUSP2, DYSF, E2F7, EFHD1, EFR3B, EGLN3, EGR2, ELN, ENC1, EPPK1,
ESM1, EVA1A, EXTL1, FAM184B, FBXL22, FGF1, FGF18, FGF21, FIBCD1, FOXS1, FZD8, GAL, GALNT18, GATM, GPR17, GPR183, GPR68, GRIA3, HBEGF, HES1, HEYL, HID1, HMCN2, HSD17B6, ICAM5,
IER3, IGFBP3, IGFBPL1, IL11, IL17B, IL21R, IL6, INHBA, INHBE, INMT, ISLR2, ITGB1BP2, JPH2, KANK4, KCNH1, KCNK15, KCNK9, KIAA0040, KIAA1755, KISS1, KISS1R, KL, KREMEN2, KRT18, KRT7,
KRT80, KRT81, KRT86, LAMP5, LDLRAD4, LEFTY2, LIF, LIPG, LPAR5, LRRC15, LYPD1, MAMDC2, MAP3K7CL, MDFI, MEGF6, MEOX1, MFAP5, MFSD2A, MICAL2, MMP10, MRAS, MYH11, MYL7, MYO7B, MYOZ1,
NEDD9, NGF, NGFR, NINJ2, NIPAL4, NKAIN4, NOTUM, NOX4, NPAS1, NPAS4, NPPB, NPY4R, NRG1, NTM, NUAK1, NXPH4, OLFM2, OXTR, P2RX1, PADI2, PCDH1, PCED1B, PDGFA, PHLDA2, PHOSPHO1,
PI16, PKP2, PLN, PLXNA4, PMEPA1, PPP1R13L, PPP1R14A, PPP1R14C, PRG4, PRR15, PRR5L, PTGS2, PTPRE, PTPRN, RGS4, RIMS1, ROS1, S1PR5, SBK2, SCG2, SCX, SDC1, SEMA3E, SEMA7A, SERPINE1,
SERTAD4, SLC13A5, SLC17A9, SLC6A17, SLC7A4, SLC7A5, SLCO2A1, SLFNL1, SORBS1, SPP1, SRRM3, ST6GALNAC2, STK38L, SYNDIG1, SYNM, SYT16, SYTL5, TAC3, TAGLN, TBC1D3K, TGM1, TLL2, TNC, TNFAIP6, TNFRSF12A,
TNNT2, TPD52, TPM1, TSPAN13, TSPAN2, TTC9, WFDC1, WIPF3, WNT11, XYLT1, ZNF365, ZPLD1, ZSWIM4

Study: GSE143482
